Set: CPC003 HCC515 6H-puromycin dihydrochloride-10.0
Species: Homo sapiens
Database: Enrichr library LINCS L1000 Chem Pert
Set type: genes differentially expressed after treatment with a drug or compound
Resource: https://clue.io/

Up-regulated or higher (162):
SLC38A6 COQ8A RIMS2 FNBP1 RPL31 ASPH MELK C6orf62 PLXNA1 GGT1 MLN TRIM13 IGFBP2 FN1 FZD3 SPR PLTP GOLGA2 POLG2 PAX8 PHKG2 SYK SLC30A10 ABI2 STIMATE
SRPK3 KIF5C ADRB3 DYNLL1 GGA2 HSP90B1 CDC20 PLS3 SOX11 COPZ2 CD164 SIKE1 IGFBP1 JUN SLC29A1 RPL18 POLR3F SLC22A5 RAP1GAP DMP1 UBE2L6 CCL25 ALDH18A1 EIF4E ATXN10
NREP MNAT1 MPC2 PLXDC1 AP2S1 PHGDH FAM131B SERPINB3 APOOL POP5 FAH BSPRY DSG2 ASPA CLDN7 AKR1C3 PLSCR4 PSMB10 PLSCR2 SPPL2B HFE G3BP1 C5 CDKN1C NSMAF
RGS5 JPT2 RPA1 ZNF586 NPEPL1 CD47 SRGN PHKB DDX18 PAN2 GYPA RFX1 HNF4G CBLB NQO2 AZIN1 CD84 EPB41L3 CTDP1 CPS1-IT1 SLC38A7 PODXL UBE3B SOD2 EMC7
FOXC2 PLXNB1 PKLR SSTR3 CERS4 DICER1 CASP6 ATP6V0C PLP1 NOP14-AS1 AQP1 NPAS2 KLHL26 KIRREL1 PDIA6 CHAT SLC25A1 EDA2R PRKAR1B LOXL3 SPINK2 MTCL2 DHRS7 ERAP1 HNRNPA3
CDADC1 CD244 IFNA2 SLC3A2 IGHM POLR1C EHD1 SLC22A1 ACKR4 BOP1 HSPH1 RNASEH2A DCTD SRC EML3 ATG4B SNAPC3 LHCGR ABLIM1 ARID1A CPS1 CNTN1 REG1CP RFPL2 ARID5B
GTF2H2B NOL3 RITA1 LAP3 UBE2C CBX3 PLVAP EPB41L2 RAD51C COPS7A CCDC25 AGO2

Down-regulated or lower (78):
SMNDC1 ARHGAP25 KIAA0509 TFAP2A PRUNE1 AJAP1 BAIAP3 APIP FH NPDC1 EGFR GALNT10 CALHM2 ZNF821 XK TEAD3 SRCAP ASAP3 TCF20 PIN1P1 IDH1 PTPRC P2RY2 PVR GPD2
BHLHE40 MPP3 MLEC ALDH9A1 H2BC8 SPAG7 TP53BP1 ALDH3A1 IDH2 LOC1720 BLCAP ACTL7A RBCK1 IFT74 BDH2 INF2 ATP8B2 ANK2 AP1M2 P2RY14 RABEPK CLEC1B ATP2B1 MCTP1 LMX1B
PDIA5 HIC2 KAZN CASKIN2 BCL6 EHMT2 NRXN2 TNFRSF11A PRR14 PRPF18 NAV2 CHN2 GFAP HHLA1 NPR2 EIF4ENIF1 AFF1 BRD4 ITGB4 BABAM2 IFT122 KDM5B ALDOA LBP KIF17
JMJD7 APOA1 CACFD1
